GSE122348 Ctrl- REGN1193 ChowDiet Mm Liver
Homo sapiens, Enrichr library Diabetes Perturbations GEO 2022

Study: GSE122348
Set type: genes differentially expressed in disease samples or models against controls
Resource: https://appyters.maayanlab.cloud/#/Gene_Expression_T2D_Signatures

Down-regulated or lower (170):
ABCC12, ACTA1, ACTC1, ACTN2, ACTN3, ADAM21, ADGRV1, AFF2, ALDH3A1, AMN, ANGPT4, ASB16, ATG9B, ATOH8, ATP2A1, AXDND1, BAIAP3, BHLHA15, CABP4, CACNA1I, CACNA1S, CAPN11, CASQ1, CAV1, CD3E,
CD96, CDH15, CES4A, CFD, CIB3, CIDEA, CKM, CKMT2, CLIC3, CMYA5, COL9A3, COX6A2, CPA2, CPT1B, CTSE, CTSW, CUBN, CXCR3, EEF1A2, EIF4E1B, EPHB6, EVPL, FABP5, FBP2, GABRB1,
GDPD3, GLI1, GNA15, GRIN3B, GZMA, HAMP, HRC, HSPA1A, IL7R, INHBA, JUN, KBTBD11, KCNK1, KCNMA1, KCNMB4, KL, KLF5, KLHL14, KLHL41, KRT13, KRT4, KRT5, KRT80, L1CAM, L1TD1,
LDB3, LRRC39, LRRC4, LRRC75B, LSM7, LURAP1, MAG, MB, MFRP, MIS18BP1, MNS1, MOXD1, MSX1, MUC2, MYBPC1, MYBPC2, MYH1, MYH2, MYH4, MYH7, MYL1, MYL2, MYL3, MYO18B, MZB1,
NDC80, NEK11, NKAPL, NOS1, NRAP, OBP2A, OBSCN, OVOL1, PAX3, PCDHGA11, PCDHGA7, PCDHGA9, PDILT, PERM1, PIK3IP1, PKP1, PLCD4, PLXDC1, POF1B, POLQ, PSAT1, PVALB, RAB25, RARRES1, RELT,
RGS16, RGS9, RPL39L, RPTN, RSPH10B, RSPH4A, RTKN2, RYR1, S100A14, SCN2B, SERPINE1, SEZ6, SLC15A2, SLC1A3, SLC35F1, SLC9A5, SLCO1C1, SMIM5, SPATA9, SPHK1, SPP1, SPRR3, SPTA1, SRPX, SUSD3,
SYNJ2, TMEM150B, TMEM154, TMEM45B, TMIGD1, TMOD1, TNNC2, TNNI2, TNNT3, TPM2, TRIM46, TRPC1, TTBK1, TTN, UBD, ULBP1, UPK1A, WNK4, YPEL4, ZBTB9
